Gene set: HDAC2
Organism: Homo sapiens
Source: Harmonizome dataset LINCS L1000 CMAP CRISPR Knockout Consensus Signatures
Set type: gene perturbation
Association: gene-gene associations by differential expression of gene A following perturbation of gene B
Measurement: gene expression by L1000 assay
histone deacetylase 2. This gene product belongs to the histone deacetylase family. Histone deacetylases act via the formation of large multiprotein complexes, and are responsible for the deacetylation of lysine residues at the N-terminal regions of core histones (H2A, H2B, H3 and H4). This protein forms transcriptional repressor complexes by associating with many different proteins, including YY1, a mammalian zinc-finger transcription factor. Thus, it plays an important role in transcriptional regulation, cell cycle progression and developmental events. Alternative splicing results in multiple transcript variants. [provided by RefSeq, Apr 2010] (NCBI Entrez Gene Database, 3066)
Link: https://ncbi.nlm.nih.gov/gene/3066

Increased expression (249):
S100P, TCIM, CLEC11A, PROM1, CYP1B1, CNTN1, ANXA1, LGALS13, ABCC5, RGS4, SLC2A5, ID3, CYP4B1, MGLL, FABP5, ANXA3, LDB2, ALCAM, CRABP2, CYBA, MRPS16, UCP2, IGFBP2, MDK, LMO2,
SLC4A4, PLK1, ICAM2, NME4, SNAP25, IGFBP4, POU2AF1, SYT1, BASP1, LAMP3, PDE4B, NEBL, CHN1, SCD, HERC5, CDC25B, C7, FKBP11, DAXX, SLC1A1, TPBG, ID1, JPT1, SLC6A14, HSPA1A,
ARID4A, CEACAM6, CXCL6, TSPYL5, ISG15, GALNT6, PDZD2, FGF13, RPS6KA2, GPRC5A, SLC24A3, TMEM100, GPM6B, CDS1, CXCL1, CAV2, GSTP1, IMPDH2, C1orf54, GAD1, TAC1, MPO, HSPA8, CLDN5, RARRES1,
SERPINA1, GAP43, RBM34, SHCBP1, ASRGL1, GREB1, P2RX5, MID1IP1, SORL1, TP53I3, TAF1D, LILRA2, ABCG2, PIP5K1B, SLC35A3, TMT1A, SLC25A5, BAALC, SRGN, CAPN6, IFI27, STK10, TMEM243, PSD3, GNAQ,
PENK, ATP5MC2, CD81, ALDH5A1, LY86, C1orf115, RGS1, PTEN, CXCL12, LXN, HAUS4, TACSTD2, KCNJ16, KRT81, LTF, ELOVL2, AZIN1, CDH2, OSR2, FZD6, MSLN, MICB, CALB1, TMEM268, H2BC5,
CLIC5, MED1, IL15, SAP30, NFATC3, CLDN10, HSPH1, OLFML3, GYPC, DKK1, AQP4, FXYD6, TGM2, HMGA1, PLCB1, GOLM1, MGP, CADPS2, CTNNA2, HACD2, PEG3, CCK, ARHGDIB, OAT, EDN3,
CPM, DEFA5, MEOX2, GINS2, ACAA1, RASSF2, CD302, CEP15, MAPKAPK5-AS1, FBXO11, BCAT1, SELL, GPD1L, BRINP3, CHST11, H2BC9, COTL1, TCTN1, CYRIA, CFDP1, DPYD, IRS2, ADD3, RGCC, CRYBG1,
CYP2B6, EVI2A, DDX11, SNHG32, TFRC, C1QB, HSD17B6, CENPX, ELF1, CORO1A, GALC, B3GALNT1, GRB7, KIF18A, SGCG, TCN1, RAPGEF5, MAGEA12, TARP, SLC15A2, ARL4A, GLIPR1, EPCAM, SELENOW, NCAN,
PAQR3, ACTA2, PMP2, CYTIP, NUDT4, KRT7, MYO1C, ISG20, PTDSS1, BCAS1, FAM169A, MSMB, TSPAN13, PDE8B, YAF2, IFIT1, FLNA, CREB3L1, ERAP2, LAMP5, TCF12, PCTP, CD27, HERC6, CSRP2,
GNPTAB, IDI1, ZFP36L2, S100A12, PAPSS2, JAM2, CCNB2, CHP1, PAX5, OLR1, ARMCX2, FCGR3B, ARAP2, NEK2, SERPINB9, TRAPPC2, CCN2, IFI44, PRKCA, CCNE2, TBC1D31, AKAP12, SMS, MKI67

Decreased expression (248):
MAP7 DNAJA3 TIMP3 PSIP1 S100A2 PPL FN1 CXCL9 CASP2 DCT CCN3 PERP KRT14 KRT5 KRT17 NVL IDO1 RIPK4 ELN CXCL10 ENPP1 SIRT3 PMEL MMP1 HLA-DQA1
DSP CD9 SKIC2 CTSK SERPING1 CCN5 KRT23 TGFBI CNPY3 TGFBR3 GAL DNM1L LGALS2 CP MBL2 KIF1B FST GBP1 LRRC15 MFGE8 TPSAB1 PGGHG FBLN1 SUPV3L1 TXNIP
SLCO4A1 SERPINF1 NDRG1 SLC6A8 HK2 DSC1 BCAT2 PLIN1 CGA FCER1A RNF128 THBS2 RXRA CELP ANGPTL2 PMP22 SCGN CTSZ ALDH3A2 FGFR1 LIF VTCN1 LDOC1 SERPINB2 GLO1
ATP2B4 KRT1 HDAC2 CHKB TBC1D8 HLA-B ERBB3 EPHB6 ADARB1 PTP4A3 HMGN3 TYRP1 AKR1C1 DDR2 AKR1C2 RBM47 LORICRIN DEGS1 CPB1 S100A7 MMP2 PHACTR2 PKM LGR5 SPINK1
WARS1 SLC27A2 CYP17A1 NAV2 LGALS8 PHF10 TYR CSK KCTD14 SCGB1D2 COXFA4L2 CIDEA KANK1 MICAL2 TMEM45A FRS2 NOP2 PER3 STAP2 SPRR1B SDC4 STX3 SNAI2 KLF9 RALGDS
KPNA6 FAM162A PDHX NBPF10 KRT16 CREBL2 LMNA CBX6 SEMA3C GPX3 HSPB7 MLLT3 SOX9 VEGFC CXCL11 TENT4A PPP1R1A AGAP1 SLC16A6 PDGFD SPRR1A EGLN3 JUP SYNE3 FSTL1
GRAMD4 COMP GZMB JAG2 PIP GLA ASGR2 COQ8A CLEC3B SRC NEAT1 GOLIM4 LRBA HOXB13 PDGFC RCAN2 CALML3 WTAP ADAMTS1 DEPP1 ZZEF1 AIM2 GMPR COL9A2 PI3
FIG4 SLC20A1 ANKRD11 C3 IL1RN NNAT KRT2 CCL2 IVL SINHCAF ULK1 ITGA8 HNRNPL HDC LCE2B PACSIN2 DSG1 REC8 TNC SERPINB5 EPS8L2 TXLNA PIEZO2 ASPH ZNF91
HLA-DQB2 CUL7 HOOK2 TSPAN4 DACH1 WNT11 IGHMBP2 DHDDS ST3GAL1 ITGA2B ACKR3 RNF43 USP47 AHNAK2 CRCT1 HLA-DRA GBP2 IPO13 ATP7A ALDOA PRKCZ KDM3A PLXNC1 ST6GALNAC2 CYB5R3
CDK2AP1 SLC4A3 AKR1B1 RBCK1 ZBED5 ACSM3 CD84 UCHL3 SETBP1 BPHL POLR2B ENAH CASD1 CRLF1 MYH11 ABCA2 MYCL PCOLCE2 APOD ACTN4 PAFAH1B1 FGL2 EIF1AY
